Set: Ferulic acid GSE23610 mcf7:464
Species: Homo sapiens
Database: Enrichr library MCF7 Perturbations from GEO
Study: GSE23610
Set type: genes differentially expressed in MCF7 cells after a perturbation
Resource: http://www.ncbi.nlm.nih.gov/geo/

Up-regulated or higher (336):
ADAR, ADIPOR1, AGR2, AGR3, ALDH9A1, ALYREF, AMIGO2, ANLN, ANP32A, ANP32B, APOBEC3B, ARL6IP5, ARPC3, ARPP19, ASS1, ATAD2, ATP5F1E, ATP5ME, ATP5MG, ATP5MJ, ATP5PF, AURKA, B2M, BCAS2, BLOC1S2,
BOD1, BOLA2, BRIP1, C17orf58, C1QBP, C2orf69, CCDC59, CCNB1, CCNE2, CCT7, CD164, CD9, CDC20, CDK1, CDK7, CDKN1B, CDKN3, CENPW, CEP15, CEP55, CFAP20, CHCHD2, CKS1B, CKS2, CMPK2,
CNBP, COX5B, COX7B, COXFA4, CTNNB1, CWC15, CYC1, DAD1, DBF4, DCPH1, DDB2, DDX24, DDX60, DEK, DHFR, DLGAP5, DNAAF10, DNAJB11, DTX3L, DUT, EAPP, EIF3D, EIF4A3, ELF1, ENOPH1,
EPCAM, EPRS1, ERH, ETFA, EXOSC8, FAHD1, FANCI, FAU, FBL, FBP1, FEN1, FTL, GABARAPL2, GFRA1, GGCT, GINM1, GINS1, GLO1, GMNN, GOLGA5, GPD1L, GPNMB, GPX4, GRB14, GSTO1,
GTF3A, H1-2, H2AZ1, H3-3B, H4C3, HACD3, HAT1, HAUS1, HDAC1, HIGD2A, HINT1, HMCN1, HMGB1, HMGN2, HMMR, HNRNPA1P10, HSBP1, HSP90AA1, HSP90B1, ID1, ID2, IFI27, IFI30, IFI6, IFIT1,
IFIT3, IFIT5, IFITM1, IFITM2, IFITM3, IRF9, ISG15, ISOC1, KLF10, KPNA2, KYNU, LAMTOR4, LAMTOR5, LAP3, LAPTM4B, LINC00052, LMNB1, LOC100506847, LSM3, LYRM2, MAD2L1, MCM2, MCM3, METRNL, MGME1,
MIF, MIR1244-3, MPHOSPH10, MREG, MRFAP1, MRPL14, MRPL21, MRPL22, MRPL32, MRPS23, MT1H, MT1HL1, MT1X, MT2A, MTHFD1, MTIF2, MYO6, NAA38, NBN, NDUFA1, NDUFA12, NDUFA13, NDUFA3, NDUFA6, NDUFAB1,
NDUFS6, NET1, NME1, NMI, NPC2, NPTN, NUCB2, NUCKS1, NUP107, NUP37, NUSAP1, OAS1, PABPC3, PABPC4, PAPSS2, PARP12, PARP9, PBK, PCLAF, PCNA, PERP, PFDN2, PFDN5, PGRMC1, PJA2,
PLEKHF2, PLK2, PLSCR1, POLE3, POLR2J, POP7, PPP1CC, PRC1, PRDX4, PRDX6, PRMT6, PRPF6, PSMA4, PSMB4, PSMC1, PSMC3, PSMC6, PSMD10, PSME1, PSME2, PTMA, PTMAP5, PTTG1, RAB6C, RACGAP1,
RAD21, RAD51AP1, RAN, RBBP5, RBIS, RBX1, RLN2, RMI2, RNASEH2A, RNF13, ROMO1, RPA3, RPF2, RPL12, RPL14, RPL19, RPL21, RPL26L1, RPL27, RPL27A, RPL30, RPL32, RPL34, RPL35, RPL35A,
RPL36, RPL36A, RPL4, RPL41, RPL9, RPLP2, RPS11, RPS15, RPS18, RPS19, RPS21, RPS25, RPS29, RPS5, RPS6, RPS9, RRM2, RUMY4, SACK1D, SBDS, SDC4, SELENOS, SEM1, SEMA3C, SERINC5,
SETP4, SIVA1, SKA2, SKP1, SLC16A7, SLC39A6, SLC6A14, SMG8, SMS, SNHG6, SNRNP25, SNRPD2, SNRPE, SNRPG, SRP19, SSB, STAT1, SULF2, TBCA, TFF1, THUMPD1, TMA7, TMEM14B, TMEM150C, TMEM192,
TMEM205, TMSB4X, TOMM20, TOP2A, TPD52L1, TPX2, TRMT112, TRMT5, TSPAN13, TUBA1B, TUBA1C, TUBB, TUBB4B, TUSC1, TXNIP, TYMS, UBE2C, UBE2S, UBE2T, UBL5, UBXN4, UHRF1, UQCRFS1, UQCRH, UQCRQ,
USP1, UTP18, UXT, VBP1, WWP1, XBP1, YME1L1, ZC3H15, ZDHHC20, ZNF367, ZWINT

Down-regulated or lower (264):
CLTC, CSTA, IDI1, LSS, SH3BP5, CFL1, RASD1, RPL7, QPRT, NOMO2, PMEPA1, UBC, GATA3, MT-ND3, CAV1, SDCBP, PRPF3, TAX1BP3, RPL23, RPS8, RPS12, NSUN5P2, EEIG2, DDB1, CBX4,
ACTG1, RGL2, DCAF6, DLST, XPC, ME1, NEAT1, BASP1, CDKN2B, ACSL3, VPS28, MYOF, S100A11, PFN1, TGFBI, HNRNPH1, TM7SF2, IRF2BPL, RPS27, PDLIM1, CCNI, HIF1A, LDOC1, SCD, GTF3C6,
UBE2NL, GAPDH, EIF4B, HACD2, JUP, SRSF5, CS, ABCG2, PFN2, RTN4, ACTB, NARS1, NBPF10, ITGAV, MT-ATP6, ATP6V0D1, S100A10, AKR1C1, CYB561, CYP51A1, MT-CO2, CDKN1A, CAPNS1, RNASEK, NPIPB5,
GDF15, MYL12A, PRR13, UBL3, DDX39B, HSPA1A, EEF1G, BAX, TRIM37, AKR1C3, S1PR3, MIR22HG, SNAI2, DHX9, SH3BGRL3, FTH1P5, RPLP0P6, LAMTOR1, EPAS1, NBPF11, DDX5, RAB10, PPP3CA, HNRNPA0, PRDX1,
VDAC2, SUMO2, TANC2, RPS17, EEF1A1, SPATA2L, SCRIB, ANXA2P2, MAGOH, PNRC1, APOD, HSPB1, NTN4, SSH3, INSIG1, TNFRSF21, RND3, KRT80, TUBA1A, RPLP0, LITAF, CD24, EEF1A2, SRP9, DDIT4,
GSTM3, ACTN1, SNORD104, UBB, SLC25A1, ITGB6, SRXN1, PI4KAP1, HNRNPK, SLC16A14, TRIM16, RASEF, SLC25A3, ACTR3, PTGES3, BCAS3, AHRR, PRXL2A, MALAT1, LOC100507625, PRKAR1A, IER3, KRT8, CD47, BMI1,
SH3BGRL, PKD1P1, KDELR1, OS9, H2BC21, CHSY1, GPRC5A, PSMC5, ANXA2, RPL6, LAMA5, MIR21, BEX3, L1CAM, NFKBIA, DSTN, CDK5RAP3, CD63, MARCKSL1, TPT1, G6PD, TXNRD1, ZSWIM6, SELENOW, ERMP1,
PPP4C, HMOX1, RTL8C, COX6C, CYP1B1, STAU1, H2BC5, LXN, MLPH, S100P, PTPRK, ID3, NBPF15, H3P6, TKT, NBPF14, AP1S1, RPS3, PLSCR3, DBI, MGST1, H2BC12, SEMA4C, DSP, TUFT1,
CORO1B, RAB9A, ARPC2, EIF3H, NME1-NME2, RPLP1, ALDH1A3, AMOTL2, ATP1B1, PABPC1, NQO1, PLOD3, GCLM, MFSD1, MT-ND2, UCP2, ALDOA, NBPF20, DDR1, GNG10, SLC38A1, STUB1, GADD45A, DHCR7, DCXR,
FLNA, SLC7A5, CAP1, ATOX1, MT-ND4, ACADVL, CUTA, SLC7A11, TMBIM6, PKM, ARPC1B, MT-CO1, RPL3, RPL22, GNAS, TCEAL4, PPIA, SETD1B, RPL17, ABRACL, MSMO1, BZW2, TALDO1, MOAP1, PEBP1,
FTH1, EEF1B2, CLU, MYO1C, CD55, IDH1, MRPL33, TIMP1, CYP1A1, CSDE1, GTF2IP1, SFN, S100A16, PILRB
